# Docetaxel (Trihydrate)_NCI-H661

Organism: Homo sapiens
Source: Harmonizome dataset Tahoe Therapeutics Tahoe 100M Perturbation Atlas
Set type: drug perturbation
Association: gene-drug perturbation associations by differential expression of gene following drug perturbation
Measurement: gene expression by RNA-seq

Docetaxel (Trihydrate) perturbation in NCI-H661 cell line (Tahoe Therapeutics)

Increased expression (100):
HSP90AB1, MKI67, HSP90AA1, TOP2A, NPM1, CENPF, HNRNPA2B1, TMSB4X, HSPD1, NUCKS1, PTMA, CKAP2, DNAJC5, PABPC1, CENPE, HNRNPA1, H1-4, EIF3A, EIF5B, HNRNPM, YBX1, CALM2, SET, ITGB1, FXR1,
YES1, RPL19, HMGB2, EIF4G2, CKAP5, USP3, CTNNB1, TXNRD1, THBS1, SYNCRIP, TPM3, HNRNPD, HNRNPU, PSMD14, SMC1A, PRRC2C, SMC4, SFPQ, VPS72, POLR2B, DCBLD2, KIF4A, FUBP1, CCNL1, MATR3,
PDCD5, TPX2, ASPM, RBM25, NUSAP1, H1-5, XRCC6, G2E3, LUC7L3, OSBPL9, NAP1L1, QKI, PAPOLA, CCNA2, ARHGAP11A, TCP1, PRR11, TEX11, YWHAE, ANKRD28, ZNF326, OSBPL8, PSMD2, EPB41L2, RPS6,
SRSF11, RPL12, SPTBN1, BUB1B, KPNA2, YWHAB, CBX3, CFL2, FLNA, RPL3, NDC80, PNN, RACGAP1, PA2G4, CANX, BAZ1A, TOMM20, SLC25A3, CCDC88A, ANXA1, HSPA8, U2SURP, RAB8B, CAPZA2, RPS3

Decreased expression (100):
IMMP2L, ERBB4, CTNNA2, COL11A1, CDH6, CDH10, ADGRL2, CADM2, HSPA5, PCDH9, BACH2, ROBO1, HS3ST5, PARD3B, PLPP1, RALGAPA1, COL3A1, LRRC4C, HDAC9, FNDC3B, CTNNA3, ADGRV1, HCN1, RBMS3, ZEB2,
COL5A2, WSB1, SIPA1L3, PHIP, MEIS2, ANK2, GPC3, RAPGEF2, RBM20, TENM3, NEBL, ITGAV, PCLO, GALNTL6, BMPR2, NCAM2, RERE, NRG1, STRN3, TTC28, ADGRL3, SLC5A3, CAMTA1, RAD51B, NHSL1,
FOXP2, TOX, KMT2C, SEMA3C, GULP1, CDH19, SMYD3, TRPS1, HS6ST2, TUT4, NTM, TAS2R14, TSC22D2, SNX6, SLIT2, JMJD1C, ZC3HAV1, CSMD3, KDM3A, VPS13B, PRKD1, NPAS3, ANKRD33B, ATXN2, PRELID2,
ZFAND3, MRPS6, PGK1, SAMD4A, PBX3, COL1A2, PGAP1, SYT1, PPP1R12A, IRF2BP2, NFIA, USP25, TNRC6B, DYRK1A, AHNAK, TENM2, PHF21A, ANKRD12, SEMA3A, GSE1, NXN, RASAL2, TTC3, TMTC2, RCOR1
